Set: CPC006 A549 24H-mst- 312-11.1
Species: Homo sapiens
Database: Enrichr library LINCS L1000 Chem Pert
Set type: genes differentially expressed after treatment with a drug or compound
Resource: https://clue.io/

Up-regulated or higher (69):
- ABCF2 (ATP binding cassette subfamily F member 2)
- ABI2 (abl interactor 2)
- ABI3BP (ABI family member 3 binding protein)
- ACSL1 (acyl-CoA synthetase long chain family member 1)
- ALDH1L1 (aldehyde dehydrogenase 1 family member L1)
- AMDHD2 (amidohydrolase domain containing 2)
- APAF1 (apoptotic peptidase activating factor 1)
- APOE (apolipoprotein E)
- ARL4A (ARF like GTPase 4A)
- ASAP3 (ArfGAP with SH3 domain, ankyrin repeat and PH domain 3)
- ASB4 (ankyrin repeat and SOCS box containing 4)
- ASRGL1 (asparaginase and isoaspartyl peptidase 1)
- CA4 (carbonic anhydrase 4)
- CALML3 (calmodulin like 3)
- CARHSP1 (calcium regulated heat stable protein 1)
- CBX3 (chromobox 3)
- CCDC106 (coiled-coil domain containing 106)
- CCDC22 (CCC complex scaffolding subunit CCDC22)
- CCDC25 (coiled-coil domain containing 25)
- CCDC6 (coiled-coil domain containing 6)
- CDC14A (cell division cycle 14A)
- CDH3 (cadherin 3)
- CEP83 (centrosomal protein 83)
- CERS4 (ceramide synthase 4)
- CLEC4A (C-type lectin domain family 4 member A)
- CMAS (cytidine monophosphate N-acetylneuraminic acid synthetase)
- CNOT3 (CCR4-NOT transcription complex subunit 3)
- CTSB (cathepsin B)
- CYP51A1 (cytochrome P450 family 51 subfamily A member 1)
- DDB1 (damage specific DNA binding protein 1)
- EIF6 (eukaryotic translation initiation factor 6)
- ELAVL1 (ELAV like RNA binding protein 1)
- ELAVL2 (ELAV like RNA binding protein 2)
- ENC1 (ectodermal-neural cortex 1)
- FAM135A (family with sequence similarity 135 member A)
- FOXM1 (forkhead box M1)
- GRN (granulin precursor)
- GTF2H2B (general transcription factor IIH subunit 2B (pseudogene))
- H4C4 (H4 clustered histone 4)
- HCG4B (HLA complex group 4B)
- HDAC6 (histone deacetylase 6)
- HUNK (hormonally up-regulated Neu-associated kinase)
- HUS1 (HUS1 checkpoint clamp component)
- IFT81 (intraflagellar transport 81)
- IGHM (immunoglobulin heavy constant mu)
- JMJD7 (jumonji domain containing 7)
- KIF2C (kinesin family member 2C)
- KXD1 (KxDL motif containing 1)
- LOC145678
- NEUROG3 (neurogenin 3)
- NOSIP (nitric oxide synthase interacting protein)
- NR3C1 (nuclear receptor subfamily 3 group C member 1)
- OR2B2 (olfactory receptor family 2 subfamily B member 2)
- PNP (purine nucleoside phosphorylase)
- PPARG (peroxisome proliferator activated receptor gamma)
- PRAF2 (PRA1 domain family member 2)
- RAD50 (RAD50 double strand break repair protein)
- RAP1GAP (RAP1 GTPase activating protein)
- SKIC2 (SKI2 subunit of superkiller complex)
- STXBP1 (syntaxin binding protein 1)
- SUV39H1 (SUV39H1 histone lysine methyltransferase)
- SYK (spleen associated tyrosine kinase)
- TAF1A (TATA-box binding protein associated factor, RNA polymerase I subunit A)
- TAF4 (TATA-box binding protein associated factor 4)
- TATDN2 (TatD DNase domain containing 2)
- TIMCC (TIM double twin CX3C motif chaperone)
- TLCD3A (TLC domain containing 3A)
- TNFAIP8 (TNF alpha induced protein 8)
- TP53 (tumor protein p53)

Down-regulated or lower (56):
- AAK1 (AP2 associated kinase 1)
- ACSL5 (acyl-CoA synthetase long chain family member 5)
- ADGRB1 (adhesion G protein-coupled receptor B1)
- ADGRE3 (adhesion G protein-coupled receptor E3)
- AKR1C1 (aldo-keto reductase family 1 member C1)
- APBB2 (amyloid beta precursor protein binding family B member 2)
- ARHGAP35 (Rho GTPase activating protein 35)
- ATP5PF (ATP synthase peripheral stalk subunit F6)
- ATP6V0E1 (ATPase H+ transporting V0 subunit e1)
- AXIN1 (axin 1)
- BAHD1 (bromo adjacent homology domain containing 1)
- BCAT1 (branched chain amino acid transaminase 1)
- BTG2 (BTG anti-proliferation factor 2)
- CALD1 (caldesmon 1)
- CAPN6 (calpain 6)
- CD164 (CD164 molecule)
- CDK10 (cyclin dependent kinase 10)
- CENPQ (centromere protein Q)
- CHRD (chordin)
- CIAPIN1 (cytokine induced apoptosis inhibitor 1)
- CLCNKB (chloride voltage-gated channel Kb)
- DDX19A (DEAD-box helicase 19A)
- DDX54 (DEAD-box helicase 54)
- DHX29 (DExH-box helicase 29)
- DLG1 (discs large MAGUK scaffold protein 1)
- DNTTIP2 (deoxynucleotidyltransferase terminal interacting protein 2)
- DUSP2 (dual specificity phosphatase 2)
- EIF4B (eukaryotic translation initiation factor 4B)
- ERG (ETS transcription factor ERG)
- FBN1 (fibrillin 1)
- GINS2 (GINS complex subunit 2)
- GLRX (glutaredoxin)
- GNG5 (G protein subunit gamma 5)
- GPRASP3 (G protein-coupled receptor associated sorting protein family member 3)
- HBS1L (HBS1 like translational GTPase)
- ID3 (inhibitor of DNA binding 3)
- ID4 (inhibitor of DNA binding 4)
- ITGA2 (integrin subunit alpha 2)
- ITGAE (integrin subunit alpha E)
- KAZN (kazrin, periplakin interacting protein)
- KLHL21 (kelch like family member 21)
- LAMA4 (laminin subunit alpha 4)
- MRM1 (mitochondrial rRNA methyltransferase 1)
- NEU2 (neuraminidase 2)
- NRAS (NRAS proto-oncogene, GTPase)
- NRG1 (neuregulin 1)
- NT5DC2 (5'-nucleotidase domain containing 2)
- PAF1 (PAF1 component of Paf1/RNA polymerase II complex)
- PIK3R3 (phosphoinositide-3-kinase regulatory subunit 3)
- TIMM9 (translocase of inner mitochondrial membrane 9)
- YRDC (yrdC N6-threonylcarbamoyltransferase domain containing)
- ZNF783 (zinc finger protein 783)
- ZNF79 (zinc finger protein 79)
- ZNHIT2 (zinc finger HIT-type containing 2)
- ZNHIT6 (zinc finger HIT-type containing 6)
- ZSWIM1 (zinc finger SWIM-type containing 1)
